Organism: Homo sapiens
Source: Harmonizome dataset Tahoe Therapeutics Tahoe 100M Perturbation Atlas
Set type: drug perturbation
Association: gene-drug perturbation associations by differential expression of gene following drug perturbation
Measurement: gene expression by RNA-seq

Increased expression (100):
HSP90AB1, HNRNPA1, EEF2, RPS12, PABPC1, PCBP2, NFAT5, SET, KMT2E, ENO1, P4HA1, IGF2BP2, RPS19, EEF1A1, SLC2A1, ZNF292, ARHGEF12, ITPR2, RPS6, RPS17, WNK1, RERE, EIF4G1, MYH9, ESYT2,
FTH1, NDRG1, GOLGA4, DSPP, RPS2, EEF1G, LDHA, HIVEP2, PCM1, AKAP9, RPS27, LRBA, TTC3, USP9X, MT2A, SRRM2, YBX1, RPL3, HSPD1, SRPK2, RPL7, RPL23, CEMIP2, RPL37A, PHLDA1,
PHC3, SFPQ, MGAT5, KTN1, ZNF638, NPM1, CD46, SAMD4A, PDIA6, RPS8, KMT2C, EIF5, YAP1, HSP90B1, PNN, TPM3, APLP2, LUC7L3, SBF2, TRIO, PKM, IRS2, LSM14A, MSN, PRPF8,
HERC4, GBE1, HNRNPDL, KDM2A, KIZ, LRCH1, IPO7, KMT2D, UACA, RPS3, HSPA8, CSNK1A1, RFX3, COG5, MBNL2, PTEN, STK38L, CMIP, SPTBN1, PTPN14, ITCH, DIAPH1, SF3B1, RPL36, LPP

Decreased expression (100):
- TPT1 (tumor protein, translationally-controlled 1)
- CCND1 (cyclin D1)
- PTMA (prothymosin alpha)
- NKD1 (NKD inhibitor of Wnt signaling pathway 1)
- GAPDH (glyceraldehyde-3-phosphate dehydrogenase)
- VCL (vinculin)
- ACTG1 (actin gamma 1)
- RPS24 (ribosomal protein S24)
- KRT8 (keratin 8)
- KRT18 (keratin 18)
- SDK1 (sidekick cell adhesion molecule 1)
- AHNAK (AHNAK nucleoprotein)
- CDH13 (cadherin 13)
- TMSB4X (thymosin beta 4 X-linked)
- DDX5 (DEAD-box helicase 5)
- RBP1 (retinol binding protein 1)
- SLC5A3 (solute carrier family 5 member 3)
- NAV2 (neuron navigator 2)
- TAS2R14 (taste 2 receptor member 14)
- PDE4D (phosphodiesterase 4D)
- TMSB10 (thymosin beta 10)
- RSL1D1 (ribosomal L1 domain containing 1)
- ROBO2 (roundabout guidance receptor 2)
- YWHAB (tyrosine 3-monooxygenase/tryptophan 5-monooxygenase activation protein beta)
- IER3 (immediate early response 3)
- OSBPL3 (oxysterol binding protein like 3)
- ANO1 (anoctamin 1)
- H3-3B (H3.3 histone B)
- SCD (stearoyl-CoA desaturase)
- ANLN (anillin, actin binding protein)
- PTPRN2 (protein tyrosine phosphatase receptor type N2)
- TUBB (tubulin beta class I)
- GNB1 (G protein subunit beta 1)
- RAD21 (RAD21 cohesin complex component)
- AKAP12 (A-kinase anchoring protein 12)
- INTS6 (integrator complex subunit 6)
- CDK12 (cyclin dependent kinase 12)
- NUCKS1 (nuclear casein kinase and cyclin dependent kinase substrate 1)
- RALY (RALY heterogeneous nuclear ribonucleoprotein)
- MYL12A (myosin light chain 12A)
- EIF4A1 (eukaryotic translation initiation factor 4A1)
- H1-0 (H1.0 linker histone)
- TUBA1B (tubulin alpha 1b)
- UBE2I (ubiquitin conjugating enzyme E2 I)
- RPL38 (ribosomal protein L38)
- DEK (DEK proto-oncogene)
- TM4SF1 (transmembrane 4 L six family member 1)
- VDAC1 (voltage dependent anion channel 1)
- KHSRP (KH-type splicing regulatory protein)
- S100A10 (S100 calcium binding protein A10)
- SLC16A3 (solute carrier family 16 member 3)
- KLF5 (KLF transcription factor 5)
- STAU1 (staufen double-stranded RNA binding protein 1)
- GMDS (GDP-mannose 4,6-dehydratase)
- SLC25A36 (solute carrier family 25 member 36)
- RPLP0 (ribosomal protein lateral stalk subunit P0)
- TMEM123 (transmembrane protein 123)
- HMGB1 (high mobility group box 1)
- TRMT11 (tRNA methyltransferase 11)
- MYL12B (myosin light chain 12B)
- NOP56 (NOP56 ribonucleoprotein)
- BZW1 (basic leucine zipper and W2 domains 1)
- DUSP6 (dual specificity phosphatase 6)
- ARL6IP1 (ARL6 interacting reticulophagy regulator 1)
- TUBA1C (tubulin alpha 1c)
- ABLIM1 (actin binding LIM protein 1)
- TFRC (transferrin receptor)
- RPL6 (ribosomal protein L6)
- HNRNPAB (heterogeneous nuclear ribonucleoprotein A/B)
- CHCHD2 (coiled-coil-helix-coiled-coil-helix domain containing 2)
- SENP5 (SUMO specific peptidase 5)
- LMNA (lamin A/C)
- SDC4 (syndecan 4)
- ST13 (ST13 Hsp70 interacting protein)
- SMURF2 (SMAD specific E3 ubiquitin protein ligase 2)
- RRM2 (ribonucleotide reductase regulatory subunit M2)
- HNRNPK (heterogeneous nuclear ribonucleoprotein K)
- NUDT4 (nudix hydrolase 4)
- UBB (ubiquitin B)
- CAVIN1 (caveolae associated protein 1)
- S100A4 (S100 calcium binding protein A4)
- EIF2S1 (eukaryotic translation initiation factor 2 subunit alpha)
- HNRNPL (heterogeneous nuclear ribonucleoprotein L)
- CALM2 (calmodulin 2)
- NPAS2 (neuronal PAS domain protein 2)
- TBC1D8 (TBC1 domain family member 8)
- NTSR1 (neurotensin receptor 1)
- PTTG1IP (PTTG1 interacting protein)
- GNL3L (G protein nucleolar 3 like)
- MKI67 (marker of proliferation Ki-67)
- DCBLD2 (discoidin, CUB and LCCL domain containing 2)
- RPS21 (ribosomal protein S21)
- NPR2 (natriuretic peptide receptor 2)
- APCDD1 (APC down-regulated 1)
- RPL14 (ribosomal protein L14)
- COMMD10 (COMM domain containing 10)
- GNAS (GNAS complex locus)
- MIDN (midnolin)
- SLC38A2 (solute carrier family 38 member 2)
- HSPH1 (heat shock protein family H (Hsp110) member 1)

Gene set: Erdafitinib _SW480
Erdafitinib perturbation in SW480 cell line (Tahoe Therapeutics)
